Organism: Homo sapiens
Source: CM4AI KOLF21J CRISPRi Gene Perturbation Atlas, Harmonizome

Up-regulated genes (230):
ACER1, ACSL5, ADAM2, AKAP13, ALPK2, AMIGO3, AMOT, ANKS4B, APOA2, APOC4, APOD, ARHGEF15, ARMCX5-GPRASP2, ASB4, ASPG, ATOH1, ATP13A5, ATP6V0D1, ATP6V1G1, AUNIP, AVPR1A, B3GNT6, BBS5, BHMT2, BNIP5,
BTBD19, BTC, BTK, C11orf71, C11orf91, C15orf62, C1QTNF9, C3AR1, C3orf22, C7orf33, CBLIF, CCDC17, CCDC197, CCDC78, CCDC83, CCR8, CD28, CD33, CD34, CDCA7, CIDEB, CLEC5A, CPA4, CSF1R, CSK,
CTXND2, CXCR2, CYLC2, CYP26B1, DAZAP2, DDI2, DNAH8, DNASE1L2, DOT1L, EDN2, EIF4E2, EMC1, ENTHD1, ESAM, EVI2A, F2RL3, FAF1, FAM219B, FAM240A, FBXL8, FCMR, FGFR1OP2, FIMP1, FLI1, FOXN4,
FOXQ1, FZD1, GATA4, GATA5, GBA3, GC, GFOD2, GGTLC2, GOLGA8N, GOLGA8T, GPAT2, GPR149, GPR62, GPR68, GPRASP3, GPT, GRIFIN, GRM2, GSTT4, H2AC15, H2BC10, H3C13, HEATR9, HIC1, HNRNPA1L3,
HSD17B13, HSPA1L, IFITM10, IFT25, IL1R2, INHBC, INSL3, ITGAX, ITPRID1, JAK3, KCNAB1, KCNC2, KCNE2, KEAP1, KISS1, KNG1, LBX2, LDHAL6B, LOC112694756, LRRC73, LRRD1, LTB4R2, MAB21L1, MACROD1, MAGEC3,
MAGED4, MAP1LC3C, MEIS1, MRPL33, MUC5B, MYLK, NDUFA10, NPIPA5, NPPA, NRK, NSUN6, NT5C1B, NUTM2D, OC90, OIT3, OPN1SW, OR6C76, OTOP2, OXGR1, PAGE4, PATE4, PAX8, PCMTD2, PDCD1, PGR,
PJA2, PLA2G4B, PLEK2, PLEKHG7, PNLIPRP1, POU2F1, PRKAR1B, PRR35, PSG1, PSMG2, PSRC1, PTGDS, PTPN6, PTTG2, RAD21, RAPSN, RFX6, RGMB, RNF112, RNF139, RNF183, RPH3A, RRH, RS1, RSPH4A,
RTBDN, SERPINA5, SEZ6L, SFTA2, SIGLEC15, SLA, SLAMF8, SLC17A8, SLC22A13, SLC22A7, SLC25A41, SLC35E3, SLC36A4, SLC51B, SLC5A7, SLCO1A2, SNX15, SPDYC, SPHKAP, SRSF9, STARD6, STYXL2, SURF4, SV2A, SWAP70,
SYCP2, SYNPO2L, TAS2R13, TBC1D28, TCF24, TMEM255A, TMEM61, TMIE, TMOD4, TMPRSS12, TNFRSF14, TNFSF15, TOP3B, TREX2, TRIM31, TRMO, TSLP, TSPAN1, TTC4, TTC9B, TUBA4B, UBL4B, UGT2A1, UNC13C, USP20,
VWA7, WDR93, XCL2, ZIC4, ZNF99

Silenced gene: NDRG4
